# LJP008 PC3 24H-C646-10

Organism: Homo sapiens
Source: Enrichr library LINCS L1000 Chem Pert
Set type: genes differentially expressed after treatment with a drug or compound
Resource: https://clue.io/

Up-regulated or higher (141):
- ABCG2 (ATP binding cassette subfamily G member 2 (JR blood group))
- ACKR3 (atypical chemokine receptor 3)
- ACTG2 (actin gamma 2, smooth muscle)
- ADAMTS1 (ADAM metallopeptidase with thrombospondin type 1 motif 1)
- AHNAK2 (AHNAK nucleoprotein 2)
- AOC1 (amine oxidase copper containing 1)
- ATF3 (activating transcription factor 3)
- BAG1 (BAG cochaperone 1)
- BAMBI (BMP and activin membrane bound inhibitor)
- BASP1 (brain abundant membrane attached signal protein 1)
- BCL3 (BCL3 transcription coactivator)
- BIRC3 (baculoviral IAP repeat containing 3)
- BMP2 (bone morphogenetic protein 2)
- BRD2 (bromodomain containing 2)
- BTG1 (BTG anti-proliferation factor 1)
- BTG2 (BTG anti-proliferation factor 2)
- C1QB (complement C1q B chain)
- CAV1 (caveolin 1)
- CCL20 (C-C motif chemokine ligand 20)
- CCN1 (cellular communication network factor 1)
- CCND1 (cyclin D1)
- CCNL1 (cyclin L1)
- CDKN1A (cyclin dependent kinase inhibitor 1A)
- CELF2 (CUGBP Elav-like family member 2)
- CHMP1B (charged multivesicular body protein 1B)
- CLU (clusterin)
- CSRP2 (cysteine and glycine rich protein 2)
- CTH (cystathionine gamma-lyase)
- CTSA (cathepsin A)
- CXCL1 (C-X-C motif chemokine ligand 1)
- CXCL14 (C-X-C motif chemokine ligand 14)
- CXCL2 (C-X-C motif chemokine ligand 2)
- CXCL3 (C-X-C motif chemokine ligand 3)
- CXCL5 (C-X-C motif chemokine ligand 5)
- CXCL8 (C-X-C motif chemokine ligand 8)
- CYLD (CYLD lysine 63 deubiquitinase)
- DUSP1 (dual specificity phosphatase 1)
- EFNA1 (ephrin A1)
- EGR1 (early growth response 1)
- FAM117A (family with sequence similarity 117 member A)
- FBN2 (fibrillin 2)
- FOS (Fos proto-oncogene, AP-1 transcription factor subunit)
- FOSB (FosB proto-oncogene, AP-1 transcription factor subunit)
- FOSL2 (FOS like 2, AP-1 transcription factor subunit)
- FOXJ3 (forkhead box J3)
- GADD45A (growth arrest and DNA damage inducible alpha)
- GADD45B (growth arrest and DNA damage inducible beta)
- GBP1 (guanylate binding protein 1)
- GDF15 (growth differentiation factor 15)
- GPATCH8 (G-patch domain containing 8)
- GPRC5B (G protein-coupled receptor class C group 5 member B)
- H1-2 (H1.2 linker histone, cluster member)
- H2AC6 (H2A clustered histone 6)
- H2AC8 (H2A clustered histone 8)
- H2BC10 (H2B clustered histone 10)
- H2BC12 (H2B clustered histone 12)
- H2BC12L (H2B clustered histone 12 like)
- H2BC4 (H2B clustered histone 4)
- H2BC5 (H2B clustered histone 5)
- H2BC6 (H2B clustered histone 6)
- H2BC7 (H2B clustered histone 7)
- H2BC8 (H2B clustered histone 8)
- H2BC9 (H2B clustered histone 9)
- H3C10 (H3 clustered histone 10)
- H4C8 (H4 clustered histone 8)
- HIVEP1 (HIVEP zinc finger 1)
- HLA-DQA1 (major histocompatibility complex, class II, DQ alpha 1)
- HMGCS1 (3-hydroxy-3-methylglutaryl-CoA synthase 1)
- HSD17B11 (hydroxysteroid 17-beta dehydrogenase 11)
- HSPA1A (heat shock protein family A (Hsp70) member 1A)
- HSPB8 (heat shock protein family B (small) member 8)
- ID1 (inhibitor of DNA binding 1)
- ID2 (inhibitor of DNA binding 2)
- ID3 (inhibitor of DNA binding 3)
- IER5 (immediate early response 5)
- IFRD1 (interferon related developmental regulator 1)
- IGFBP3 (insulin like growth factor binding protein 3)
- IGKC (immunoglobulin kappa constant)
- IL32 (interleukin 32)
- IL6 (interleukin 6)
- JUN (Jun proto-oncogene, AP-1 transcription factor subunit)
- JUNB (JunB proto-oncogene, AP-1 transcription factor subunit)
- KLF2 (KLF transcription factor 2)
- KLF5 (KLF transcription factor 5)
- KLF6 (KLF transcription factor 6)
- KYNU (kynureninase)
- MAPK1IP1L (mitogen-activated protein kinase 1 interacting protein 1 like)
- MAPKAPK5 (MAPK activated protein kinase 5)
- MCL1 (MCL1 apoptosis regulator, BCL2 family member)
- MIR22HG (MIR22 host gene)
- MYC (MYC proto-oncogene, bHLH transcription factor)
- NEAT1 (nuclear paraspeckle assembly transcript 1)
- NEDD4L (NEDD4 like E3 ubiquitin protein ligase)
- NEFL (neurofilament light chain)
- NEU1 (neuraminidase 1)
- NFKBIA (NFKB inhibitor alpha)
- NPC1 (NPC intracellular cholesterol transporter 1)
- ODC1 (ornithine decarboxylase 1)
- OGA (O-GlcNAcase)
- PHB1 (prohibitin 1)
- PLCB4 (phospholipase C beta 4)
- PLIN2 (perilipin 2)
- PLPP3 (phospholipid phosphatase 3)
- PPP1R15A (protein phosphatase 1 regulatory subunit 15A)
- PRRC2C (proline rich coiled-coil 2C)
- PTGER4 (prostaglandin E receptor 4)
- PTP4A1 (protein tyrosine phosphatase 4A1)
- PXDC1 (PX domain containing 1)
- RAE1 (ribonucleic acid export 1)
- RAPGEF2 (Rap guanine nucleotide exchange factor 2)
- RBKS (ribokinase)
- RCAN1 (regulator of calcineurin 1)
- RELB (RELB proto-oncogene, NF-kB subunit)
- RFX5 (regulatory factor X5)
- RHOB (ras homolog family member B)
- SAT1 (spermidine/spermine N1-acetyltransferase 1)
- SCG2 (secretogranin II)
- SCYL3 (SCY1 like pseudokinase 3)
- SERPINA3 (serpin family A member 3)
- SERPINB2 (serpin family B member 2)
- SIK1 (salt inducible kinase 1)
- SLC38A1 (solute carrier family 38 member 1)
- SLC3A2 (solute carrier family 3 member 2)
- SNHG32 (small nucleolar RNA host gene 32)
- SOD2 (superoxide dismutase 2)
- SPAG9 (sperm associated antigen 9)
- SQSTM1 (sequestosome 1)
- STAT1 (signal transducer and activator of transcription 1)
- STK26 (serine/threonine kinase 26)
- STOM (stomatin)
- TBX2 (T-box transcription factor 2)
- TFF1 (trefoil factor 1)
- TGIF1 (TGFB induced factor homeobox 1)
- TIPARP (TCDD inducible poly(ADP-ribose) polymerase)
- TM4SF1 (transmembrane 4 L six family member 1)
- TNFAIP3 (TNF alpha induced protein 3)
- TNFRSF10B (TNF receptor superfamily member 10b)
- TUFT1 (tuftelin 1)
- VWF (von Willebrand factor)
- ZNF274 (zinc finger protein 274)
- ZSCAN18 (zinc finger and SCAN domain containing 18)

Down-regulated or lower (59):
- ALOX5 (arachidonate 5-lipoxygenase)
- BIRC5 (baculoviral IAP repeat containing 5)
- CBX3 (chromobox 3)
- CCNB1 (cyclin B1)
- CDC42 (cell division cycle 42)
- CDK1 (cyclin dependent kinase 1)
- CHST1 (carbohydrate sulfotransferase 1)
- COL1A1 (collagen type I alpha 1 chain)
- COL1A2 (collagen type I alpha 2 chain)
- COL3A1 (collagen type III alpha 1 chain)
- COPS7A (COP9 signalosome subunit 7A)
- CSTA (cystatin A)
- DYNLT1 (dynein light chain Tctex-type 1)
- EFEMP1 (EGF-like fibulin extracellular matrix protein 1)
- EIF5A (eukaryotic translation initiation factor 5A)
- FAM3C (FAM3 metabolism regulating signaling molecule C)
- FGFR2 (fibroblast growth factor receptor 2)
- FIS1 (fission, mitochondrial 1)
- FOXG1 (forkhead box G1)
- GARRE1 (granule associated Rac and RHOG effector 1)
- GINS1 (GINS complex subunit 1)
- HAPLN1 (hyaluronan and proteoglycan link protein 1)
- HERPUD1 (homocysteine inducible ER protein with ubiquitin like domain 1)
- HMMR (hyaluronan mediated motility receptor)
- HS3ST1 (heparan sulfate-glucosamine 3-sulfotransferase 1)
- HSPA8 (heat shock protein family A (Hsp70) member 8)
- IDH2 (isocitrate dehydrogenase (NADP(+)) 2)
- KCTD12 (potassium channel tetramerization domain containing 12)
- KIF20A (kinesin family member 20A)
- KRT23 (keratin 23)
- LMNB1 (lamin B1)
- LYPLA1 (lysophospholipase 1)
- MAD2L1 (mitotic arrest deficient 2 like 1)
- MCM6 (minichromosome maintenance complex component 6)
- MICAL2 (microtubule associated monooxygenase, calponin and LIM domain containing 2)
- MPZL2 (myelin protein zero like 2)
- MYBPC1 (myosin binding protein C1)
- MYCBP (MYC binding protein)
- NIPSNAP2 (nipsnap homolog 2)
- PBK (PDZ binding kinase)
- PCLAF (PCNA clamp associated factor)
- PDLIM3 (PDZ and LIM domain 3)
- PHTF2 (putative homeodomain transcription factor 2)
- PLS1 (plastin 1)
- POLE2 (DNA polymerase epsilon 2, accessory subunit)
- PUDP (pseudouridine 5'-phosphatase)
- RHOBTB3 (Rho related BTB domain containing 3)
- RPS11 (ribosomal protein S11)
- RRM2 (ribonucleotide reductase regulatory subunit M2)
- SERPINE2 (serpin family E member 2)
- SIGLEC15 (sialic acid binding Ig like lectin 15)
- SPARC (secreted protein acidic and cysteine rich)
- STEAP1 (STEAP family member 1)
- SUB1 (SUB1 regulator of transcription)
- TOP2A (DNA topoisomerase II alpha)
- TRIB2 (tribbles pseudokinase 2)
- TSPAN13 (tetraspanin 13)
- VCAN (versican)
- VGLL4 (vestigial like family member 4)
